Ppard Corpus Epithenial Ngs GSE111050 1
Mus musculus, Enrichr library RNAseq Automatic GEO Signatures Mouse

Study: GSE111050
Set type: genes differentially expressed between conditions of a GEO RNA-seq study

Up-regulated or higher (250):
Aars1, Abl2, AC133103.2, Acot9, Adgrg1, Adgrl2, Agrn, AIM1, Aldh18a1, Apaf1, Apobec1, Apol9a, Apol9b, Aqr, Arel1, Arhgap17, Arid1b, B2m, B3gnt3, Batf2, Bid, Birc3, Brd2, Bst2, C77370,
Cars1, Casp7, Ccdc71l, Cfb, Clcn1, Cmpk2, Cmtr1, Cops8, Cpsf2, Cxcl16, Cyp3a13, Ddx24, Ddx60, Dhx58, Dhx8, Dipk1a, Dtx3l, Dtx4, Duox2, Duoxa1, Duoxa2, Eif2ak2, Eif3d, Eif4ebp1, Elf1,
Epn2, Epsti1, Esyt1, Etv3, Fbxw17, Fgd3, Galnt3, Gbp2, Gbp3, Gbp5, Gbp7, Gch1, Gm11425, Gm15433, Gm19680, Gm43302, Gm7592, Gsdmd, Gsr, H2-D1, H2-K1, H2-K2, H2-Q1, H2-Q10, H2-Q4,
H2-Q5, H2-Q6, H2-Q7, H2-T10, H2-T13, H2-T22, H2-T23, H2-T5, H2-T7, Hbegf, Helz2, Herc6, Hk1, Hmga1, Hmga1b, Hsh2d, Ifi27l2a, Ifi27l2b, Ifi35, Ifi44, Ifi47, Ifih1, Ifit1, Ifit1bl1, Ifit3b,
Ifitm3, Igtp, Ints4, Irf1, Irf7, Irf9, Irgm1, Irgm2, Isg15, Itga3, Jpt2, Kars1, Kat2a, Kdm2a, Keap1, Kpnb1, Lgals3bp, Lgals9, Litaf, Lrrc59, Ly6e, Mansc1, Mcm6, Misp, Mitd1,
Mlkl, Morc3, Mov10, Mpeg1, Muc1, Mx1, Mx2, Nmi, Naa20, Nampt, Nars1, Ncoa6, Ndnf, Nectin2, Nectin4, Nek6, Nhsl1, Nlrc5, Nploc4, Nup50, Oas1a, Oas1b, Oas1g, Oas2, Oas3,
Oasl1, Oasl2, Ogfr, Or2v1, Parp10, Parp12, Parp14, Parp9, Pfkp, Pgcka1, Phf11d, Plac8, Plagl2, Plaur, Plekha2, Plekha7, Plekhh1, Plscr1, Pml, Pnpt1, Psma5, Psmb10, Psmb8, Psmb9, Psme1,
Psme2, Ptk2, Ptpre, Pvr, Rab19, Rbm43, Rdh10, Rigi, Rmdn3, Rnf114, Rnf135, Rnf19b, Rnf213, Rnf31, Rras, Rsad2, Rtp4, S100a11, Samd9l, Samhd1, Serpinb1a, Shisa5, Slc16a6, Slc1a4, Slc2a6,
Slc7a1, Slfn10, Slfn2, Slfn4, Smg7, Socs1, Xdh, Sp100, Sp110, Spg11, Stat1, Stat2, Suox, Supt6, Tap1, Tap2, Tapbp, Tcirg1, Tent4a, Tlr3, Tm4sf5, Tmem106a, Tmem184b, Tnfrsf1a, Tnrc18,
Trafd1, Trim14, Trim21, Trim25, Trim30a, Trim34a, Trim34b, Trim6, Uap1, Uba7, Ube2l6, Usb1, Usp18, Vil1, Wars1, Wdr76, Wrnip1, Xaf1, Ywhag, Ywhah, Zbp1, Zc3hav1, Zcchc2, Zfp619, Znfx1

Down-regulated or lower (250):
Aamdc, Aass, Abcg5, Abtb1, Acad12, Acad8, Acot13, Adam15, Adhfe1, Ago3, Akap8l, Aktip, Anapc13, Ankrd10, Ankrd24, Appl2, Arfip2, Atg16l2, Atp5me, Atp5mg, Atp6v0b, BC029214, Bcat2, Braf, Calr3,
Camk2n1, Camta1, Castor2, Cbx4, Ccdc107, Ccdc17, Ccdc62, Cd59a, Cd59b, Cdh26, Cep63, Cfap68, Cfap96, Chkb, Clcn4, Clec2l, Clybl, Cmtm4, Col20a1, Coprs, Coq10a, Cox4i1, Cox6c, Cox7a2, Cox7b,
Cox7c, Cox8a, Coxfa4, Crybb3, Cul9, Cutal, Czib, D3Ertd751e, Dcst1, Dcst2, Ddrgk1, Deptor, Dhdh, Dio1, Dmac2, Dmpk, Dnajc28, Dnase2a, Dnmt3a, Dusp23, Echdc2, Edn1, Eid1, Endov, Epb41l3,
Etfrf1, Exd1, Fahd1, Fam13a, Fam193b, Fam217b, Fastk, Fgf11, Fkbp14, Foxo6, Fzd10, Galr2, Gamt, Ganc, Gcdh, Gcgr, Gigyf1, Gm28437, Gm28661, Gm5617, Gnmt, Gnpda1, Grik5, Gstz1, Guk1,
H2af-ps2, H2aj, H2bc21, H4c8, Hba-a1, Hdac11, Hint3, Hsd17b13, Iftap, Igip, Isoc2a, Itga7, Kazald1, Kctd15, Khk, Kif1c, Kifc2, Kyat1, Lamtor4, Lifr, Lpar2, Lrp4, Lrrc3b, Lrrc56, Lsm6,
Lyrm9, Map1lc3a, Map2k6, Map4k2, Mapk1ip1, Mcee, Mettl26, Mgll, Micos10, Micos13, Mpnd, Mpv17, Mrpl42, Mrpl48, Mrps21, mt-Cytb, mt-Nd4l, mt-Nd5, Mtrnr2l7, Mturn, Mug1, Mycbpap, N4bp2l1, Nacc2, Ndufa1,
Ndufa13, Ndufa5, Ndufb2, Ndufb5, Ndufc1, Ndufs5, Ndufv3, Nhlrc1, Nkx2-2, Nol3, Npb, Nrbp2, Oaz2, Osbpl6, Pacsin3, Pbx4, Pccb, Pcmtd1, Pdk2, Pdzd7, Pet100, Phf1, Phkb, Phyhd1, Plin4,
Plpp7, Pnpla3, Ppargc1b, Ppib, Prdx2, Prkag2, Psenen, Ptprs, Rab17, Rab3a, Rapgef4, Rapgefl1, Rdh14, Rdh7, Rflna, Rgl2, Rgs11, Rhbdl1, Rmnd1, Rmnd5a, Rnf167, Rufy4, Scnn1a, Scnn1b, Sec31b,
Selenom, Selenop, Sirt3, Slc17a5, Slc25a29, Slc25a42, Slc26a11, Slc27a1, Slc35e3, Slc48a1, Smarcd3, Smim5, Socs7, Spef1, Svip, Syt11, Tbc1d16, Tbc1d8, Tcf24, Tef, Tfdp2, Timm17b, Tlcd1, Tle2, Tmed3,
Tmem120b, Tmem150a, Tmem35b, Tmem44, Tmem50a, Tnfrsf25, Tom1, Trim3, Trp53inp2, Ttc38, Uhmk1, Upk3a, Uqcc3, Uqcr11, Uqcrh, Vamp2, Vsig10l, Ypel3, Zbtb20, Zfand1, Zfp467, Zfp579, Zfp61, Zfp811, Zscan26
